Organism: Homo sapiens
Source: Harmonizome dataset Carcinogenome Chemical Perturbation Carcinogenicity Signatures
Set type: small molecule perturbation
Association: gene-small molecule perturbation associations by differential expression of gene following small molecule perturbation
Measurement: gene expression by L1000 assay

Increased expression (22):
- LOXL1 (lysyl oxidase like 1)
- AXIN1 (axin 1)
- SH3BP5 (SH3 domain binding protein 5)
- RAB31 (RAB31, member RAS oncogene family)
- ADRB2 (adrenoceptor beta 2)
- CGRRF1 (cell growth regulator with ring finger domain 1)
- GSTZ1 (glutathione S-transferase zeta 1)
- PFDN1 (prefoldin subunit 1)
- CCDC169-SOHLH2 (CCDC169-SOHLH2 readthrough)
- PSMA6 (proteasome 20S subunit alpha 6)
- CAPZA1 (capping actin protein of muscle Z-line subunit alpha 1)
- ZNF589 (zinc finger protein 589)
- CHAC1 (ChaC glutathione specific gamma-glutamylcyclotransferase 1)
- FCHO1 (FCH and mu domain containing endocytic adaptor 1)
- CDH11 (cadherin 11)
- MEPCE (methylphosphate capping enzyme)
- LOC124906748 (beta-defensin 4A)
- LGALS8 (galectin 8)
- SRP9 (signal recognition particle 9)
- SMPDL3A (sphingomyelin phosphodiesterase acid like 3A)
- PDIA5 (protein disulfide isomerase family A member 5)
- MFAP4 (microfibril associated protein 4)

Decreased expression (28):
- KIF14 (kinesin family member 14)
- S100A8 (S100 calcium binding protein A8)
- RPS6KA1 (ribosomal protein S6 kinase A1)
- PLK1 (polo like kinase 1)
- JMJD6 (jumonji domain containing 6, arginine demethylase and lysine hydroxylase)
- ASPM (assembly factor for spindle microtubules)
- NT5DC2 (5'-nucleotidase domain containing 2)
- MT2A (metallothionein 2A)
- KRT14 (keratin 14)
- HS2ST1 (heparan sulfate 2-O-sulfotransferase 1)
- ACAA1 (acetyl-CoA acyltransferase 1)
- TRAP1 (TNF receptor associated protein 1)
- IGF2R (insulin like growth factor 2 receptor)
- IGFBP7 (insulin like growth factor binding protein 7)
- PRPSAP1 (phosphoribosyl pyrophosphate synthetase associated protein 1)
- QPRT (quinolinate phosphoribosyltransferase)
- PHLPP1 (PH domain and leucine rich repeat protein phosphatase 1)
- DUSP9 (dual specificity phosphatase 9)
- KDELR2 (KDEL endoplasmic reticulum protein retention receptor 2)
- RAB29 (RAB29, member RAS oncogene family)
- NGRN (neugrin, neurite outgrowth associated)
- SCRIB (scribble planar cell polarity protein)
- EFNA3 (ephrin A3)
- PIK3C2B (phosphatidylinositol-4-phosphate 3-kinase catalytic subunit type 2 beta)
- RGN (regucalcin)
- LRP5 (LDL receptor related protein 5)
- MT1X (metallothionein 1X)
- PIP5K1B (phosphatidylinositol-4-phosphate 5-kinase type 1 beta)

Gene list: CRCGN017_MCF10A.WT.HP_24H:A22
ammonium-perfluorocaprylate 98.98 um perturbation at 24 h in MCF10A.WT.HP (Carcinogenome)
